CPD003 MCF7 24H-wortmannin-10.0
Homo sapiens, Enrichr library LINCS L1000 Chem Pert

Set type: genes differentially expressed after treatment with a drug or compound
Resource: https://clue.io/

Up-regulated or higher (23):
- PLXDC1 (plexin domain containing 1)
- ESR1 (estrogen receptor 1)
- ARHGAP35 (Rho GTPase activating protein 35)
- OPRM1 (opioid receptor mu 1)
- PPFIBP2 (PPFIB scaffold protein 2)
- CLEC16A (C-type lectin domain containing 16A)
- TM9SF1 (transmembrane 9 superfamily member 1)
- IFT81 (intraflagellar transport 81)
- SLC30A10 (solute carrier family 30 member 10)
- PDE4DIP (phosphodiesterase 4D interacting protein)
- IGLV6-57 (immunoglobulin lambda variable 6-57)
- EN1 (engrailed homeobox 1)
- KCNK15 (potassium two pore domain channel subfamily K member 15)
- FUBP1 (far upstream element binding protein 1)
- LOC100508797
- TNPO2 (transportin 2)
- DNAH3 (dynein axonemal heavy chain 3)
- PPIA (peptidylprolyl isomerase A)
- ATN1 (atrophin 1)
- KCNJ12 (potassium inwardly rectifying channel subfamily J member 12)
- HUS1 (HUS1 checkpoint clamp component)
- XK (X-linked Kx blood group antigen, Kell and VPS13A binding protein)
- ARHGAP33 (Rho GTPase activating protein 33)

Down-regulated or lower (16):
- SLC25A16 (solute carrier family 25 member 16)
- DIAPH1 (diaphanous related formin 1)
- GM2A (ganglioside GM2 activator)
- IGFBP1 (insulin like growth factor binding protein 1)
- APOC4 (apolipoprotein C4)
- GATA3 (GATA binding protein 3)
- PCDH1 (protocadherin 1)
- ASIC3 (acid sensing ion channel subunit 3)
- GAP43 (growth associated protein 43)
- SNCA (synuclein alpha)
- ATP6V1C1 (ATPase H+ transporting V1 subunit C1)
- UBE2J1 (ubiquitin conjugating enzyme E2 J1)
- ATP9A (ATPase phospholipid transporting 9A)
- AGFG2 (ArfGAP with FG repeats 2)
- CDHR1 (cadherin related family member 1)
- ESRRA (estrogen related receptor alpha)
